Bronchial Organoids Sars-Cov-2 Research GSE150819 3
Homo sapiens, Enrichr library RNAseq Automatic GEO Signatures Human

Study: GSE150819
Set type: genes differentially expressed between conditions of a GEO RNA-seq study

Up-regulated or higher (250):
ABCA12, ACOT7, ADAM19, ADAM8, ADORA2A, ADRB2, AKAP12, ALPL, ANXA3, APOBEC3A, ARL4C, ATP6V0B, B2M, B3GNT7, BCL2A1, BEAN1, BID, BIRC3, BMP2, BPGM, BTG3, C1orf74, C1QTNF1, C3, CARD11,
CCDC9B, CCL20, CCN1, CCN2, CD177, CDA, CDC42EP1, CEACAM19, CEACAM7, CFB, CHAC1, CHRNB1, CHST11, CITED4, COL22A1, COL9A2, COXFA4L3, CSF3, CST6, CSTB, CXCL1, CXCL10, CXCL11, CXCL2, CXCL3,
CXCL5, CXCL6, CXCL8, CYB5R2, CYP27A1, DEFB4A, DEFB4B, DEPP1, DUOX2, DUOXA2, DUSP5, EBI3, EDN1, EHD1, EPS8L3, EVA1A, EXT2, FADS3, FDCSP, FEZ1, FGF1, FSTL3, FTH1, FUOM, FXYD5,
GADD45A, GAS6, GBP5, GDF15, GGT1, GPR68, GRB10, GSTM3, HBEGF, HCAR3, HDAC9, HERC6, HLA-B, HLA-F, HMGN2P46, HOMER3, HSH2D, ICAM1, IDO1, IER3, IFI27, IFI35, IFI6, IFITM1, IFITM3,
IFNGR2, IGFBP7, IL1A, IL1B, IL23A, IL32, IL36G, INHBA, IRAK2, IRF7, ISG15, ISG20, ITGA5, KIF3C, KISS1, KLHDC7B, KLHL5, KLK6, KRT6B, KRT7, KYNU, L1CAM, LAMC2, LCN2, LGALS1,
LIF, LMCD1, LPXN, LYN, MAFF, MAMDC2, MAP1LC3B, MELTF, MMD, MMP7, MMP9, MOCS1, MSC, MT2A, MTHFD2, MX1, MYDGF, MYO1E, NCF2, NEDD9, NFKB2, NFKBIA, NOTCH4, NT5E, NTM,
OAS2, OAS3, OVOS2P, PAPSS2, PARM1, PDGFB, PEA15, PHLDA2, PI3, PIM1, PKN1, PLAU, PLAUR, PLEK2, PLSCR1, PML, POU2F2, PRRX2, PRSS1, PRSS22, PSTPIP2, PTAFR, PTGS2, PTPRH, PVR,
PXDN, RAB32, RAC2, RASD2, RELT, RFTN1, RHCG, RNASE7, RNF19B, RP11-146B14.1, RP11-726G1.1, S100P, SAA1, SAA2, SAA2-SAA4, SEMA7A, SERPINA3, SERPINE1, SH3KBP1, SLC11A2, SLC13A5, SLC26A4, SLC2A6, SLC31A2, SLC34A2,
SLC39A8, SLC5A1, SLC7A2, SLC7A7, SLCO4A1, SNPH, SOD2, SPRR2A, SPRR2D, SPRR2F, SQOR, SQSTM1, SSC4D, STC2, SVIL, SYNGR3, TAP1, TCIM, TFPI2, TGFB2, THEMIS2, TINAGL1, TLR2, TMEM132A, TMEM265,
TMEM51, TMEM92, TNFAIP2, TNFAIP3, TNFRSF12A, TNFRSF6B, TNIP1, TNIP3, TOR1B, TRIM31, TSPAN2, TUBB3, TYMP, UBD, UBE2L6, USP18, VIM, VNN1, VNN3P, WARS1, WNT7A, XAF1, XDH, ZC3H12A, ZG16B

Down-regulated or lower (250):
ABCC5, ABHD2, ABLIM1, ABTB3, ADAD2, ADAMTSL5, ADH7, AJAP1, ALDH3A2, ALDH4A1, ANGPTL2, ANKH, ANKRD35, ANXA10, APCDD1, AQP5, ARHGAP19, ARHGEF19, ARHGEF26, ARL4A, ARPIN, AUTS2, BAALC, BCL2L11, BMP7,
BNIPL, BTG2, C14orf132, CACNA1D, CAMK1D, CAPN3, CAT, CCDC3, CDH26, CEMIP, CHP2, CHST9, CLCA2, CLIC5, CLU, COL21A1, COL3A1, COMP, CPA4, CPE, CRLF1, CRNN, CROCC, CROCC2, CROT,
CXCL13, CXCL14, CYBRD1, CYP4B1, CYP4F12, CYP4F22, CYP4F3, D2HGDH, DAPL1, DCLK1, DDX17, DEPTOR, DLK2, DLL1, DMRT2, DSG1, E2F2, EGFL6, ELN, EML4, EML6, EMP2, EPHA4, EYA1, EYS,
FAM111A, FAM131B, FAM13B, FGFR3, FIBIN, FOXN3, FOXP2, FYB2, FZD1, GABRE, GATA3, GCLC, GCNT1, GIGYF1, GLI1, GLI3, GOLGA6L5P, GOLGA8A, GPC3, GPD1L, GRIK3, GSR, GSTA4, GSTA9P, HERC2P2,
HERC2P3, HMCN1, HOPX, HR, IGFBP5, IGFL1, IGSF9, IL33, IL6R, IMPA2, IRS1, JMJD7-PLA2G4B, KCNJ5, KIAA1671, KLF5, KRT1, KRT10, KRT13, KRT14, KRT15, KRT4, KRT6C, KSR1, LGR4, LMO2,
LRIG1, LRP4, LRRC37A4P, LTB4R, LTB4R2, MAFB, MAML3, MAN1C1, MAP2K6, MAP7D2, MBD6, MCF2L, MEIS1, MEIS2, MEX3B, MPPED2, MRTFB, MTSS2, MUC16, NBPF1, NFIA, NHSL2, NKX3-1, NOTCH1, NPNT,
NR2F2, NSG1, NUDT3, NWD1, OLFML2A, OPCML, P2RY1, PALM, PAPLN, PAX9, PBX1, PCDH7, PCMTD2, PDCD4, PIK3R3, PIR, PLA2G4F, PLCE1, PLXNB1, POSTN, POU2AF1, POU2AF3, POU3F1, PPM1L, PRKCB,
PROC, PROS1, PTGS1, PTPRQ, PTPRS, PTPRZ1, RAB7B, RALGPS1, RAPGEFL1, RASSF5, RBM20, RERG, RGMA, RP1-152L7.5, RP11-309L24.4, RTL5, RXRA, SACK1F, SALL2, SAPCD2, SASH1, SBSN, SELENOP, SEMA5A, SERPINB13,
SESN1, SESN3, SIX2, SLC16A5, SLC16A9, SLC1A3, SLC27A2, SLC4A4, SLC7A8, SLC9A9, SNX31, SOBP, SOSTDC1, SOX2, SOX21, SPINK7, SPOCK3, SPON2, SPTSSB, SRGAP3, SSBP2, STAG3L5P, SUSD4, SYNGAP1, SYNPO2,
SYT12, SYT8, SYTL1, TCEA3, TENT5C, TET3, THRB, TINCR, TMEM63C, TMT1A, TNS2, TP53INP1, TP73, TRIM66, TRPC6, TSHZ1, TSLP, VAV3, VIPR1, VWF, ZBTB44, ZNF219, ZNF273, ZNF395, ZNF608
